MST-312
Homo sapiens, Enrichr library LINCS L1000 Chem Pert Consensus Sigs

Set type: genes differentially expressed after treatment with a drug or compound
Resource: https://maayanlab.cloud/sigcom-lincs/#/Download

Up-regulated or higher (244):
FOLR1, IL1A, TNS3, C2CD2, SPAG4, BCAT1, MSX1, BPGM, PIP5K1B, ABCC5, YKT6, FGFR1, IFIT3, CXCL5, MICB, P4HA2, PLLP, TOX, LITAF, NUDT4, GRAMD2B, HILPDA, CCNB1IP1, CLU, ALDOC,
COCH, AKR1B1, ARPC5, AMOTL2, SDC2, ISG20, PLAT, P4HA1, SCG5, INAVA, ADM, PADI3, F3, LUM, MS4A12, IRX5, JUN, L1CAM, CCDC88C, CD48, GPRC5A, PFKFB3, HIPK3, TNIP1, LARP6,
PDGFA, CEBPG, PTCH1, PGM1, CLCA4, RIT1, GRK5, IFITM1, MMP12, DLX5, CEACAM7, CHEK1, RAD51C, PTGES, POLR3K, CTSC, TLR3, ENO2, TXNIP, C1GALT1, RSAD2, EIF2S3, TIMM9, GDE1, TMEM243,
POLR1D, AGR2, RRM2, CCL8, IGFBP6, NLGN4X, CHIC2, ITM2C, EVI2A, VAMP5, BST2, BNIP3, EHF, CAMK2N1, PMAIP1, ENPP4, VEGFC, AIM2, ARPC1A, STC2, NRN1, VLDLR, IL13RA2, EFEMP1, MAX,
TRAM1, LGALS3BP, UXT, COL4A6, KLHL7, CD40, HK2, DNM3, TIGAR, TRAPPC2, PRKCA, PRDX4, NPTX2, CRIP1, CA4, GAD1, COL4A5, TCP11L1, BCL2A1, OLFML2A, PDK1, TFPI2, ZDHHC4, TENT5A, IFI6,
NDRG1, GPM6B, BIRC3, SLC6A8, CCNE2, RGS13, FUT9, GOLT1B, ASNS, NCKIPSD, PLOD2, RAB11FIP1, PGK1, CASP7, MXRA7, FZD10, RPA3, TSPAN13, MRPS16, CPM, MMP10, SLC2A3, RIOK3, CBLL1, PLPP1,
LIMA1, LDHB, MAP1LC3B, GINS2, CDKN2C, ICAM1, PKP4, CASP2, VEZF1, IFIT1, CANX, ATF3, PTP4A1, UXS1, KRT19, MET, DMTF1, DCK, KAZN, WIF1, CPB1, BTG3, HSPA13, RBM3, UPP1,
CCN3, SORL1, EPB41L4B, KDM3A, MRS2, TNFSF10, SMS, ACKR3, CD9, HBEGF, PSPH, EIF2S2, CREB1, RCAN1, CAV2, BNIP3L, NDUFS4, CADM1, GALNT12, CA12, PRAME, PFN2, SLC2A1, RSL1D1, VAMP8,
IFI44L, MXI1, TUFT1, PCP4, TSPAN7, ERO1A, GSTM3, PTHLH, TGFA, UFM1, ITIH5, FBXO11, ADPRM, LAMB3, DDIT3, LOX, SCNN1A, AUTS2, GLB1, CD69, HBB, GNPTAB, TPBG, GPR18, CAV1,
OXSR1, IL6, SLC26A3, CDK1, CLEC2D, HOXB7, AK4, FKBP14, ITGB1BP1, PLP1, FEZ1, IGFBP3, FBLN1, P3H2, PLAC8, TMEM106C, PGAM1, GJA1, MYBL1

Down-regulated or lower (247):
AADAC, ABHD2, ACADVL, ACOX2, ACSL1, AGT, AHNAK2, AKR1A1, ALDH8A1, ALDOB, AMACR, AMDHD2, ANGPTL3, ANPEP, APOA1, ARHGAP29, ARL4C, ASMTL, ASS1, AZGP1, BAG3, BAZ1A, BBOX1, BCHE, BGN,
BPIFA1, C2, C6, C7, CALML3, CALML5, CD84, CD93, CDH11, CENPE, CES1, CFB, CHRM3, CHST1, CIB1, CLDN10, COL10A1, COL3A1, COL5A2, COL6A3, COLEC12, COPB2, CPS1, CRAT, CRYBG1,
CTSD, CX3CR1, CYBB, CYP2C9, CYP2D6, CYP3A4, CYP3A7, CYP51A1, DDAH2, DEFB1, DHCR24, DHCR7, DIO1, DMAC2L, DNAJB1, DOK5, DPEP1, DPP4, DPYSL3, DSG1, DSG3, DSP, ECHDC3, EHHADH, EIF3A,
ELK3, EMC2, EMP3, ENG, ENGASE, ENPEP, EPHB3, ERG28, EXOC1, F12, FADS1, FADS2, FASN, FDPS, FGA, FGB, FGG, FGL1, FH, FILIP1L, FKBP5, FLRT3, FPGS, GAL, GAS1,
GATA6, GATM, GOT1, GPSM2, GPX4, GSTA1, HDAC2, HEATR1, HEBP2, HIBCH, HLA-DQA1, HMG20B, HMGCS1, HMGCS2, HMOX1, HOPX, HP, HPX, HS3ST2, HSD17B4, HSPA1A, HSPA6, HSPH1, ID2, IDI1,
IER5, IFT88, IKZF1, INSIG1, IQCK, ITIH1, KIF5B, KLK10, KLK11, KLK6, KLK7, KLK8, KRT2, KRT6B, LARP4, LMNA, LRP8, LRRC8B, LSS, LTF, LYPD3, MAF, MAFB, MAGEA3, MAGEA6,
MAN2C1, MAOB, MAP7, MAPK6, MAPRE2, MED23, MFSD12, MICAL1, MLF1, MSMO1, NAA15, NEFH, NEMF, NNMT, NQO2, NR2F1, NRP1, NTS, NUDT9, NUP88, OSBPL3, PCDH17, PCYT2, PDZK1, PDZK1IP1,
PERP, PFKL, PHYH, PILRB, PIP5K1C, PLCB3, PLSCR4, PLXNC1, PNPLA3, POLE2, POLR2E, PON3, POR, PPFIA1, PPP3CA, PPP6R1, PRC1, PRKACA, PTMS, PTPRE, RAMP1, RANGAP1, REEP1, RET, RGS2,
RGS5, RNASE6, RUFY3, RUNX3, S100A14, S100A7, SCD, SCGB1D2, SCGB2A2, SERPINB5, SERPINE2, SERPINF1, SFTPA2, SGK1, SLC1A1, SLC27A2, SLC2A2, SLC7A7, SORD, SOX9, SPON2, SPRED2, SPRR2B, SQLE, SRD5A1,
SREBF2, ST6GAL1, STX1A, TBC1D4, TBC1D8, TCF4, TDO2, TEX10, TFF1, TFPI, TM4SF4, TRAPPC8, TSPYL5, TUBB4B, TYMP, TYROBP, UBE2S, UCP2, UGT2B4, WASHC4, WDR19, ZFHX4
